# Cell-essential genes in KYSE-150

Organism: Homo sapiens
Source: BioGRID ORCS
Library: Human CRISPR Library v.1.1 (CRISPRn, knockout, Cas9)
Format: Pool, negative selection
Genes scored: 17995
Analysis: BAGEL
Hit criterion: Score.1 (Bayes Factor) > 0.0
Study: Behan FM (2019), PMID 30971826

Genes with a Scaled Bayesian Factor (BF) greater than 0 were identified as fitness genes (hits) for this cell line in this CRISPR screen. The modified BAGEL analysis computed gene-level BFs by the sgRNAs by averaging them instead of summing them. A 5% FDR threshold was used.

Hits (1502):
XAB2, WDR1, VCP, VARS1, UBTF, UBL5, UBE2I, UBA52, TUBB, TOP2A, TONSL, SRSF3, SRP54, SPC25, SNRPG, SNRPF, SNRPE, SNRPD3, SNRPD1, SNRPA1, SMU1, PRELID3B, SF3B6, SEC61A1, SBDS,
SARS1, RSL24D1, RPSA, RPS8, RPS4X, RPS3, RPS29, RPS28, RPS21, RPS15A, RPS15, RPS14, RPS12, RPL8, RPL7A, RPL7, RPL5, RPL37A, RPL36A, RPL34, RPL32, RPL3, RPL27A, RPL26, RPL23,
RPL21, RPL19, RPL18A, RPL15, RPA3, RGPD6, RBX1, RAN, RAD51, RACGAP1, PSMD11, PSMA7, PSMA6, PSMA3, PRPF38A, PRPF19, PRELID1, PPIA, POLR2B, POLR2A, POLD1, PMPCB, PHF5A, PHB1, NUTF2,
NSF, NPIPA5, SNU13, NEDD8, CIAO3, MAK16, MAD2L1, LSM3, LCE1E, KIF23, KIF11, IMP3, H2BC15, GUK1, GTPBP4, GINS2, GINS1, GGPS1, FAU, FAM86B1, ERVW-1, EIF4E, EIF1AX, EEF1A1, DTYMK,
DHDDS, DDX54, DARS1, COPB2, CKAP5, CDK1, CDC27, BIRC5, BCL2L2-PABPN1, BANF1, AURKB, ATP6V1A, ATP6V0C, ARL2, ARIH1, ANAPC10, ALG1L1P, ACTR10, POLR1F, RPL11, RCC1, EIF4A3, RUVBL2, THOC2, SF3B5,
MDN1, PUF60, NAT10, RPS19, LONP1, ESPL1, PLK1, TRAPPC3, RPL30, SART3, PCNA, YARS1, HSPA9, PRPF31, POP5, SMC4, RPL12, ATP6V0D1, EIF2B5, PES1, TBCA, RPL7L1, RPS20, SCD, EEF2,
RPP25L, PPWD1, POLR3B, GSPT1, XRCC6, DDOST, MARS1, HMGCS1, ALDOA, INTS11, NOP56, CRNKL1, WDR43, PHB2, NAA50, RPS6, EIF3D, PPIL2, H2BC7, CLP1, TRIAP1, POLR3A, COPS5, NOP58, ATP6V1C1,
RPS18, CFL1, PAFAH1B1, RPLP1, EIF5A, RSL1D1, RFC5, NCBP1, EIF3B, SPC24, RPF2, CPSF3, NUBP1, U2AF1, NAA38, PSMG4, CAPZB, TIMM13, WDR33, SRSF1, RRM1, CDC45, COPB1, SPCS3, SPOUT1,
SF3B3, PRAMEF6, VPS25, RPL13, LSM5, IMP4, GTF2A2, RPL31, PSMD6, LAS1L, GPN2, RPL23A, TCP1, EIF2B2, CDK7, NCBP2, ERH, DYNC1I2, POLR2K, WDR77, RPS23, NEDD1, PSMA2, CDC7, SRP19,
TRAPPC8, RHEB, POLR2D, PPAN, RACK1, VPS28, PRC1, TBCD, WDR70, POLR1B, TUBA1B, RTF2, CDK9, CDC16, CMPK1, H2AC14, NVL, CNOT3, SEC13, LSM2, RANGAP1, UBE2M, UFD1, CCNK, MED6,
ABCE1, MAT2A, RBM14, POLR2C, PSMB2, DHX37, CSE1L, RPA2, TRMT112, POLR3H, QARS1, RRS1, HAUS1, INTS9, CENPM, HSPA8, RPL10A, PSMA5, EIF3A, HAUS6, POP4, SRSF2, RPL13A, WDR75, DDX49,
SF1, GMPPB, CDC23, RRN3, RPS11, SNW1, TUBG1, SUPT6H, DMAP1, LETM1, MCM3AP, LSM4, YBX1, DKC1, CPSF2, TICRR, WDR18, NAPA, PSMC5, PCID2, CTDP1, HEATR1, ACTL6A, RPL36, GINS4,
RCL1, NUS1, TOE1, NAA15, LSM7, MCM5, BRF2, ISCU, DDB1, PRPF8, RPP38, DDX47, IGBP1, NCAPG, MED28, ECD, IARS1, INCENP, LRR1, HNRNPK, ACTR2, PKMYT1, GTF2B, BUB3, DNAJC11,
RPL6, ALG2, ACO2, RRP9, CHMP2A, UTP20, MCM7, RPLP0, SACM1L, MED20, EFTUD2, LYRM4, STX4, RAD51C, MFAP1, EXOSC3, GTF2E2, FARSB, BYSL, H2BC3, PSMB6, RPL17, RPL22, EXOSC9, CENPA,
ERCC3, RBMX, POLR2G, SSU72, ATP6V1B2, ANAPC1, EIF3F, TRNT1, DAD1, CDC5L, PLK4, CTCF, RIOK2, ABCB7, TIMM9, PSMB3, ATP2A2, LUC7L3, RRP1, PSMB4, DYNLRB1, KAT8, WDR12, COPE, UTP15,
CCT3, TSR2, RBBP4, ORC6, EIF2B4, GPN1, NOL9, SNRNP200, ACTB, ANAPC2, EIF3I, HNRNPL, SMC1A, PSMB5, RPS5, THOC7, AAMP, TSG101, PPIE, SNRPD2, UXT, UTP4, CCNA2, DDX21, GTF2E1,
INTS6, PAM16, THOC5, EWSR1, MFN2, SNAP23, NUP133, CCT6A, PCYT1A, TUBGCP4, TUT1, HAUS3, POP1, COPS2, RPS27A, PPIL4, POLR3F, NSA2, MED31, DHX15, CPSF1, METTL16, UTP6, ALG11, SRP68,
NOP16, UBR4, PRPF38B, NUF2, DDX56, TSLIG1, CDT1, SAMM50, ELAC2, RPS7, LTO1, GNL3, ZBTB35, HSCB, BOP1, PSMC6, MYH9, PRMT1, SYF2, SF3A3, HAUS5, RPLP2, EIF4A1, ATP6V0E1, ANAPC4,
SREBF1, NOP14, PRIM1, RPL4, ATP6V1E1, AFG2B, GRPEL1, RPA1, DUT, SRSF7, HNRNPU, TAF1B, USP39, BRIX1, EIF6, SNUPN, PPP1R8, RBBP5, NAPG, SDE2, PSMC2, BCAS2, GTF3C1, DNM2, RPL38,
MCM6, MCM2, EIF3J, SRSF11, SNRNP25, KRR1, TTC1, THAP1, LCE1A, FCF1, RPS16, RPS13, NIFK, MYC, EXOSC4, SUPT16H, EIF2S3, POLD2, XRCC2, COPS6, UTP25, STX18, HAUS7, CENPW, MRTO4,
RPL28, RAE1, TFIP11, TNPO3, COPZ1, SAP30BP, CCT8, EXOSC2, TARS1, KIN, RBBP6, PSMA1, PSMD12, NUP155, TERF1, NUP85, TAF12, ANKLE2, FBXO5, ALG1, RBM17, INTS2, XRCC5, SLU7, PNO1,
POLR2F, PPA1, TRAPPC1, KPNB1, FIP1L1, XPO1, PSMA4, CDC20, MVK, CHAF1B, UPF1, UBA6, ARFRP1, PMF1-BGLAP, CARS1, MZT1, CENPK, LARS1, EXOSC7, CDC37, DBR1, EPRS1, RPL14, ANAPC5, SMC3,
CRCP, PWP2, PFDN1, PREB, RPS24, TBCB, POLR1C, POLR2E, PFDN2, SLC25A3, RPL35A, RPL18, PSMB7, DYNC1H1, TXNL4A, RUVBL1, RPS9, RABGGTB, PSMD14, NUDT21, FARSA, EIF1AD, DDX20, COPA, MRPS10,
AARS1, HAUS4, SDHC, FAM50B, ZNF511, DDX10, PHAX, RPL27, TRAPPC11, NPLOC4, ATP5F1A, NARS1, CENPN, MED4, SF3A2, DONSON, INTS4, WARS1, PPP1CB, SF3B1, GTF3C2, MAD2L2, ETF1, YJU2, POP7,
RHOQ, NKAP, DNAJC19, PLRG1, U2AF2, ZPR1, NRF1, PSMC3, POLR2H, NRDE2, KARS1, RPP21, SNRPB, PRPF4, TSR1, RNF168, HJURP, EXOSC6, ADSL, RPL35, MTOR, NLE1, ATP6V1F, RIOK1, SYS1,
EIF2B3, CCT4, MED30, NUCLEOLIN, POLR3K, RTCB, EFL1, MTBP, TTC27, SYMPK, RPP14, PPP1R7, LCE5A, POLR2I, AQR, PDCD11, RNF113A, ELP3, SRP9, PPP2R1A, UBA1, UBE2N, PGAM4, DCTN6, PGD,
PSMD3, PAK1IP1, TIMM23, TRAPPC5, PSMG3, PDRG1, FNTB, BRF1, ATP6V1G1, DIMT1, HSPA13, RFC3, MAX, TUBGCP3, SEH1L, MTREX, CHCHD4, NOL6, POLR2L, VMP1, NOC2L, RPTOR, MTX2, SUPV3L1, WDR82,
ATXN10, KANSL2, POLE2, H2BC9, FTSJ3, MRPL34, DDX18, CDC123, NDUFC2-KCTD14, CCNH, RMP64, SF3B2, TOPBP1, ZNHIT2, SNRNP27, SGO1, ABT1, H2BC4, CHEK1, CDC6, TRMT5, THOC3, ARCN1, ELOB, UPF2,
MED27, GBF1, SDAD1, EIF2S2, RBM25, SNF8, POLA2, SNAPC1, CSTF3, CINP, GMPS, SLC35B1, CTU1, PMF1, FDX2, PCBP1, HAUS2, GTF3C5, ZCCHC9, RPAP1, EIF3CL, LCE1F, RGPD2, RRM2, IPO11,
SNRNP70, POLR3E, H2AC16, SEC61G, ZNF407, CLNS1A, SS18L2, SMNDC1, TANGO6, ARMC5, HMGCR, EIF1, SLC4A7, KRT86, HYPK, RMP24, BMS1, VIRMA, DCTN3, SF3B4, NGDN, GOLT1B, CCT7, TUBGCP2, FSAF1,
METAP1, ATP5MG, BUD31, SOD2, UBE2L3, MBTPS1, GARS1, MMS22L, NUP160, URB2, RABL2A, TUBA1C, PPP1R2, GPS1, DPH3, NUDC, ATP6V1D, ZNF335, PCBP2, LSM11, HMGA1, CDC73, VBP1, CMTR1, DEXI,
CDK11A, MED22, H3C13, TAF6, POLA1, ISY1, PSMD2, RAP1B, INTS8, NOPCHAP1, POLD3, HCFC1, U2SURP, SPDL1, SFPQ, AFG3L2, DHX16, XRN2, POLE, RNMT, TOP1, NOL7, RBBP8, TMEM258, AMD1,
TARDBP, INTS5, AATF, TPT1, PPP1R12A, ELL, TOMM40, NRBP1, RABGGTA, RNF20, CCT5, PRAMEF5, RNF8, NOL10, CCT2, KIF4A, DDX27, GTF2A1, TMEM183A, VCX2, YAE1, SRRT, BUD23, ERCC2, RPP30,
DHX8, CLSPN, COXFA4, XRCC3, ATP6AP1, HINFP, GNL3L, TMA16, SNAPC3, TOP3A, SAE1, UBB, MBTPS2, GNL2, SHQ1, SIN3A, DNAJC8, CTR9, RFC4, RBMXL1, GEMIN8, MARS2, ATR, EFR3A, ARF6,
SEM1, PDCD7, PKM, POLR3C, TTI1, ELOC, OGT, STARD7, ORC5, H2AC15, PMVK, TRRAP, POTEJ, DNAJC17, EIF2S1, GEMIN5, IDH3A, EIF3E, NHP2, COX20, DHFR, RAC1, CWC22, ARMC10, EXOC3,
PRPF40A, KRTAP4-11, YKT6, H2BC13, DHFR2, MRPL35, URB1, CENPC, UBA2, COPS4, SRBD1, ATP1A1, CSNK2B, RARS1, PWP1, GTF2H2C, YRDC, SNRPC, BRD4, USPL1, GEMIN7, MED11, SNRNP35, BCCIP, CEBPZ,
RAD17, UTP18, HSPE1, DEFB103B, EMC7, KCMF1, SMARCE1, NUP50, POMP, TUBGCP6, CIAO2B, LTV1, 729574, CRLS1, SLC25A5, DIS3, PFDN5, CHAF1A, LDHA, ISG20L2, WDHD1, RRAGA, GTF2F2, FBXW11, NMD3,
ARPC4, POTEM, CNOT1, MRPS18A, GEMIN4, VPS37A, ATP5F1D, SLC39A7, MPHOSPH10, ZRSR2, LSG1, TIMELESS, IFITM3, NUBP2, BUB1, TXN, FAM185A, CCDC86, NOB1, ZNF574, UBAP1, COPS8, PSMB1, PTPN11, VMA21,
PRR13, RPS10, DDX23, KRTAP5-10, FNTA, CPSF6, PELO, NOP10, NDUFB3, SPCS2, CTNNBL1, NFYB, RFC2, EIF5, EXOSC8, RPS2, CACTIN, WEE1, DSN1, DCTN5, HARS1, FAM25A, MRPL36, NAA10, KRTAP5-6,
GNB1L, RAD51D, SF3A1, TRPM7, HSP90AA1, MEPCE, USP36, RAMAC, THG1L, RNGTT, ACTR6, RBM19, INTS3, TRIM49D1, PNPT1, PISD, TPX2, MCM3, UBE2D3, ARHGEF7, KRTAP19-6, DPAGT1, CHMP4B, THOC1, ANLN,
SON, DSCR4, UBE2C, NDOR1, UBE2V1, SSRP1, USP10, TELO2, CUL3, SAP18, SLIRP, AFG2A, IGLON5, HIGD2A, GRWD1, NOL11, TIMM10, GET3, URI1, DNMT1, PRAC1, WDR36, MAGOH, TNPO1, DDX46,
CENPE, GPKOW, RFT1, CENPL, PGS1, ZBTB17, GTF3C4, RRP7A, KRTAP9-4, MRPS12, ILF3, H2AC17, MED18, SMS, DNAJA3, MED17, ENY2, NOL8, SLC25A38, RNPS1, TRAPPC2, MOCS3, SSB, POM121C, CRIPTO,
INO80, MRPL46, RPF1, EIF3C, TEX10, SRCAP, MASTL, DBF4, SCAP, CNOT7, MRPL9, TUBGCP5, NCAPH, DDX41, KIF14, ELP1, MRPL57, CRCT1, TTK, CFAP298, NOM1, PIGC, MRPL41, NUDT4, PGGT1B,
GFER, EXOSC5, VMA22, MT1HL1, EEF1B2, PELP1, MRPL10, SMC2, CAND1, NPAT, RINT1, PDPK1, ABRAXAS1, WDR74, SUGT1, PSMD13, SARS2, CHMP6, ELP4, IMMT, NAA20, PSMC1, GTF2H1, KRTAP5-11, AK6,
PSMD1, ZNF236, PTMS, YWHAE, TRAIP, GGTLC1, GATB, DDX24, COPG1, NOL12, TMEM242, POLR1A, PFN1, STXBP3, ZNG1C, TFRC, AKIRIN2, PRPF6, AP2S1, NUP205, PGK1, GOLGA6A, CMC1, ZNG1A, TAMM41,
SRRM1, ATP6AP2, CSNK1A1, WDR55, SNRNP40, MRPL43, GEMIN2, SRPRB, HUWE1, NUMA1, VMA12, RAB6A, PPP4C, NUP107, DUXA, CLTC, COX7B, TARS2, CYB5B, PRPF18, ESS2, MVD, NDC80, ALYREF, SKP1,
RTRAF, WBP1, ICE1, RPE, UQCRFS1, HAUS8, HTATSF1, AP2M1, USP17L5, TBC1D3F, SRFBP1, CDC42, HSBP1, ECT2, TAF1, ORC1, H2BC11, ADHFE1, PPAN-P2RY11, RPL10, SMG1, SRF, BAK1, PPP1R11, WDR3,
MED10, BLTP1, ZNF830, SOD1, SMG5, ZNF730, TMEM230, SETD1A, RPL37, DTL, ZNF705D, RRAGC, MCM4, TOMM20, PIK3C3, GPHRA, UTP14A, RPP40, GEMIN6, TCOF1, TTI2, DDX5, DCTN2, MRPL58, DDX59,
ARGLU1, LIN9, GABPA, OIP5, ZNF207, ATP5PD, HNRNPC, MT1E, SERBP1, OTOP1, AGAP6, WDR5, PSMD4, URM1, SCFD1, YJU2B, KRTAP5-1, EIF5AL1, TAF2, CHCHD3, NPM1, KATNB1, PABPC1, COX6A1, NOP53,
COX17, RBM42, CHERP, KIF20A, SLBP, AURKA, KAT5, GTF3A, GRB2, ZNF285, ELP2, NUP54, H3-4, NT5DC1, GPN3, YWHAZ, IDI1, NUP214, WTAP, H2AC12, WNK1, LRRC37A3, UBE2NL, CDIPT, CAP1,
TAF1C, SVBP, MRPL50, NIP7, NUFIP1, GAPDH, IK, MRPL11, PFDN6, SPDYE1, BANP, CASTOR3P, RNPC3, PTCD3, NUP153, SPRR2G, KRTAP4-7, CDCA8, NGRN, FAM32A, COX7C, WDR7, MYBBP1A, ELF2, ABCF1,
PTTG1, AIRIM, ARPC3, SLC25A33, CTPS1, ACACA, FKBP1A, RPAP2, NACA, PABPN1, OGDH, AK4, ARPC2, ZNF492, GINS3, TMA7, BUD13, SMG6, ORC4, UTP11, NSL1, EIF3G, SRP14, SMARCA5, MED21,
CIT, TUBA3D, H2BC8, KIAA1143, DPY30, RBM39, POU5F1, DNM1L, WFDC9, RBMX2, ILF2, PMPCA, VPS35, CDK2, EXOC1, MTPAP, AHCY, CIAPIN1, FAM133B, PSMC4, GTF2IRD2B, TSEN2, SFSWAP, OSBP, MMS19,
MRPL55, RPL24, IL6ST, BET1, LSM6, RPUSD4, PLGLB2, RBM8A, CENPI, TAFAZZIN, ACTG1, PCF11, INTS1, GFM2, TXNRD1, YME1L1, MED12, NAA25, C8orf44, NDUFB9, USP5, MPHOSPH8, NELFCD, DR1, EEF1G,
CHCHD1, BNIP3, LIN52, CDCA5, H2AC6, DDX42, ATP5MGL, ALG14, CSTF1, MRPS6, HYDIN, RPN2, ANAPC11, MOB4, GTF3C3, CAPRIN1, KRTAP21-1, ELL2, DDX28, ATP5F1C, PYURF, SPRTN, PA2G4, MRPS17, MRPL24,
MCRS1, ZNF85, CACYBP, SKA2, STRADB, CD3D, RPN1, ELP5, SKA1, SNAPC5, SNX5, CCNB1, CEP44, KRTAP12-4, ATP5F1B, MED14, CCDC59, TPR, CIRSR, PRKRIP1, SPIC, LSM10, SNRPB2, AKR1B15, POLR1E,
TUBG2, GTF2F1, POLR1D, PRDX3, MNAT1, BTAF1, TYW1B, KIF18A, NDUFA8, BMF, NSMCE3, LIMS3, MTRF1L, AVPR1A, ATP6V0B, SUGP1, ABHD17A, TUFM, RALBP1, MRPL44, BARD1, PRR23D1, CDK12, NOLC1, NUP43,
RTF1, EIF5B, ZNF141, ANGPTL5, RPL26L1, ESF1, STAG2, VEZF1, RAD9A, HSP90B1, DNLZ, ZNF273, RAB35, PSMD8, NELFB, H3C14, HSPA5, EGR2, CUL1, USB1, CHCHD2, UBA3, VDAC2, NIT2, CLPB,
MTFMT, MRPL48, SEC63, MTIF3, STRAP, EMC3, SCG5, ARHGEF38, PINX1, AJM1, EIF3M, OSTC, NFYA, YTHDC1, SLC25A41, CEP192, VCY, AHCTF1, THAP5, GTF2H3, FAM168A, KRTAP4-2, ACLY, AARS2, AK2,
PDE6H, PTPMT1, TBCE, BUB1B, ATP5PO, ATP5PF, TIPIN, DDX55, BTF3, AK3, COIL, SUDS3, TTF1, TADA2B, DNAJA1, ATP5MC1, KANSL1, DHX36, EXOC2, PFDN4, ISY1-RAB43, ASH2L, USP8, AKTIP, HNRNPF,
KRTAP5-8, TGS1

Cells: KYSE-150 (Esophageal Squamous Cell Carcinoma Cell Line)
Setup: Timecourse, 14 Days
Phenotype: cell proliferation
